Organism: Homo sapiens
Source: Enrichr library LINCS L1000 Chem Pert
Set type: genes differentially expressed after treatment with a drug or compound
Resource: https://clue.io/

Up-regulated or higher (30):
- ARL4C (ARF like GTPase 4C)
- CBS (cystathionine beta-synthase)
- CDC42 (cell division cycle 42)
- CDKN1B (cyclin dependent kinase inhibitor 1B)
- DDX17 (DEAD-box helicase 17)
- DICER1 (dicer 1, ribonuclease III)
- DLK1 (delta like non-canonical Notch ligand 1)
- EGFR (epidermal growth factor receptor)
- FBLN1 (fibulin 1)
- FZD7 (frizzled class receptor 7)
- IFITM1 (interferon induced transmembrane protein 1)
- MAOB (monoamine oxidase B)
- MT1M (metallothionein 1M)
- NFIL3 (nuclear factor, interleukin 3 regulated)
- NR3C1 (nuclear receptor subfamily 3 group C member 1)
- NR4A2 (nuclear receptor subfamily 4 group A member 2)
- OSR2 (odd-skipped related transciption factor 2)
- PDLIM4 (PDZ and LIM domain 4)
- PLPP3 (phospholipid phosphatase 3)
- POLG2 (DNA polymerase gamma 2, accessory subunit)
- RBKS (ribokinase)
- SDC2 (syndecan 2)
- SESN1 (sestrin 1)
- SPON2 (spondin 2)
- ST7 (suppression of tumorigenicity 7)
- TOB1 (transducer of ERBB2, 1)
- UCHL1 (ubiquitin C-terminal hydrolase L1)
- ZFP36 (ZFP36 zinc finger CCCH-type)
- ZIC1 (Zic family zinc finger 1)
- ZMIZ1 (zinc finger MIZ-type containing 1)

Down-regulated or lower (35):
- SLPI (secretory leukocyte peptidase inhibitor)
- CLC (Charcot-Leyden crystal galectin)
- TPD52 (tumor protein D52)
- HMGA1 (high mobility group AT-hook 1)
- CD24 (CD24 molecule)
- GNAS (GNAS complex locus)
- TCL1A (TCL1 family AKT coactivator A)
- TM4SF1 (transmembrane 4 L six family member 1)
- CD47 (CD47 molecule)
- RAB11FIP1 (RAB11 family interacting protein 1)
- SLC12A1 (solute carrier family 12 member 1)
- RHOH (ras homolog family member H)
- NEBL (nebulette)
- IKZF1 (IKAROS family zinc finger 1)
- BCL11A (BCL11 transcription factor A)
- FABP4 (fatty acid binding protein 4)
- KRT7 (keratin 7)
- MUC1 (mucin 1, cell surface associated)
- FOSL1 (FOS like 1, AP-1 transcription factor subunit)
- CCND1 (cyclin D1)
- IGF2BP3 (insulin like growth factor 2 mRNA binding protein 3)
- KLK10 (kallikrein related peptidase 10)
- AZGP1 (alpha-2-glycoprotein 1, zinc-binding)
- SPP1 (secreted phosphoprotein 1)
- NPY1R (neuropeptide Y receptor Y1)
- GPNMB (glycoprotein nmb)
- SPARC (secreted protein acidic and cysteine rich)
- FABP5 (fatty acid binding protein 5)
- FN1 (fibronectin 1)
- LTF (lactotransferrin)
- PDE2A (phosphodiesterase 2A)
- ANXA3 (annexin A3)
- TACSTD2 (tumor associated calcium signal transducer 2)
- TNIP1 (TNFAIP3 interacting protein 1)
- TBC1D9 (TBC1 domain family member 9)

Gene set: LJP005 MDAMB231 3H-linsitinib-3.33
